Set: 24hr acarbose
Species: Rattus norvegicus
Database: Enrichr library TG GATES 2020
Set type: genes differentially expressed in rat or human cells and tissues after a compound
Resource: https://toxico.nibiohn.go.jp/english/

Genes (51):
- Axin2 (axin 2)
- Usp18 (ubiquitin specific peptidase 18)
- Mbnl2 (muscleblind-like splicing regulator 2)
- Cib2 (calcium and integrin binding family member 2)
- Synpo (synaptopodin)
- Tbl1x (transducin (beta)-like 1 X-linked)
- Sds (serine dehydratase)
- Slco1a4 (solute carrier organic anion transporter family, member 1a4)
- Zbtb7a (zinc finger and BTB domain containing 7A)
- Ephb6 (Eph receptor B6)
- Akr1c3l1 (aldo-keto reductase family 1 member C3-like 1)
- RT1-CE5 (RT1 class I, locus CE5)
- Sparc (secreted protein acidic and cysteine rich)
- Pnpla3 (patatin like domain 3, 1-acylglycerol-3-phosphate O-acyltransferase)
- Tmem47 (transmembrane protein 47)
- Cpsf6 (cleavage and polyadenylation specific factor 6)
- Ptprf (protein tyrosine phosphatase, receptor type, F)
- Ptbp3 (polypyrimidine tract binding protein 3)
- Me1 (malic enzyme 1)
- Papola (poly (A) polymerase alpha)
- Klf3 (KLF transcription factor 3)
- RT1-CE16 (RT1 class I, locus CE16)
- Cox5a (cytochrome c oxidase subunit 5A)
- Calcrl (calcitonin receptor like receptor)
- Miox (myo-inositol oxygenase)
- Capg (capping actin protein, gelsolin like)
- Nox4 (NADPH oxidase 4)
- Masp2 (MBL associated serine protease 2)
- Pla2g2d (phospholipase A2, group IID)
- Atp5if1 (ATP synthase inhibitory factor subunit 1)
- Gata6 (GATA binding protein 6)
- Gkap1 (G kinase anchoring protein 1)
- Lsm12 (LSM12 homolog)
- Gfra1 (GDNF family receptor alpha 1)
- Rem2 (RRAD and GEM like GTPase 2)
- Ncald (neurocalcin delta)
- Kat6b (lysine acetyltransferase 6B)
- Psmg3 (proteasome assembly chaperone 3)
- Vnn1 (vanin 1)
- Cyp3a18 (cytochrome P450, family 3, subfamily a, polypeptide 18)
- Id4 (inhibitor of DNA binding 4)
- Nectin2 (nectin cell adhesion molecule 2)
- Sys1 (Sys1 golgi trafficking protein)
- Mpzl2 (myelin protein zero-like 2)
- Ifit3 (interferon-induced protein with tetratricopeptide repeats 3)
- Prps2 (phosphoribosyl pyrophosphate synthetase 2)
- Cd24 (CD24 molecule)
- Rps27l (ribosomal protein S27-like)
- Itgav (integrin subunit alpha V)
- Actr2-ps1 (actin related protein 2, pseudogene 1)
- Xrn1 (5'-3' exoribonuclease 1)
